Organism: Homo sapiens
Source: Harmonizome dataset LINCS L1000 CMAP Signatures of Differentially Expressed Genes for Small Molecules
Set type: small molecule perturbation
Association: gene-small molecule associations by differential expression of gene following small molecule perturbation
Measurement: gene expression by L1000 assay

Increased expression (92):
- 1060P11.3
- ABHD4 (abhydrolase domain containing 4, N-acyl phospholipase B)
- AHNAK2 (AHNAK nucleoprotein 2)
- AHSA1 (activator of HSP90 ATPase activity 1)
- ALDH6A1 (aldehyde dehydrogenase 6 family member A1)
- ATF3 (activating transcription factor 3)
- BAG3 (BAG cochaperone 3)
- BEX1 (brain expressed X-linked 1)
- C1QA (complement C1q A chain)
- CANX (calnexin)
- CCDC28A (coiled-coil domain containing 28A)
- CCL20 (C-C motif chemokine ligand 20)
- CD300A (CD300a molecule)
- CD99 (CD99 molecule (Xg blood group))
- CHN1 (chimerin 1)
- CHORDC1 (cysteine and histidine rich domain containing 1)
- CITED2 (Cbp/p300 interacting transactivator with ED-rich tail 2)
- CLIP1 (CAP-Gly domain containing linker protein 1)
- CLU (clusterin)
- CTBS (chitobiase)
- DCN (decorin)
- DDIT3 (DNA damage inducible transcript 3)
- DDIT4 (DNA damage inducible transcript 4)
- DNAJB1 (DnaJ heat shock protein family (Hsp40) member B1)
- DNAJB2 (DnaJ heat shock protein family (Hsp40) member B2)
- DNAJB4 (DnaJ heat shock protein family (Hsp40) member B4)
- DNAJB9 (DnaJ heat shock protein family (Hsp40) member B9)
- DST (dystonin)
- EDEM1 (ER degradation enhancing alpha-mannosidase like protein 1)
- EGFL6 (EGF like domain multiple 6)
- EGFR (epidermal growth factor receptor)
- EIF2AK3 (eukaryotic translation initiation factor 2 alpha kinase 3)
- EIF4B (eukaryotic translation initiation factor 4B)
- FKBP11 (FKBP prolyl isomerase 11)
- FOLR1 (folate receptor alpha)
- FOSL2 (FOS like 2, AP-1 transcription factor subunit)
- GFPT1 (glutamine--fructose-6-phosphate transaminase 1)
- GOLGB1 (golgin B1)
- HERPUD1 (homocysteine inducible ER protein with ubiquitin like domain 1)
- HLA-DQA1 (major histocompatibility complex, class II, DQ alpha 1)
- HSP90B1 (heat shock protein 90 beta family member 1)
- HSPA1A (heat shock protein family A (Hsp70) member 1A)
- HSPA2 (heat shock protein family A (Hsp70) member 2)
- HSPA5 (heat shock protein family A (Hsp70) member 5)
- HSPA6 (heat shock protein family A (Hsp70) member 6)
- HSPA8 (heat shock protein family A (Hsp70) member 8)
- HSPB1 (heat shock protein family B (small) member 1)
- HSPB8 (heat shock protein family B (small) member 8)
- HSPD1 (heat shock protein family D (Hsp60) member 1)
- HSPE1 (heat shock protein family E (Hsp10) member 1)
- HSPH1 (heat shock protein family H (Hsp110) member 1)
- IKZF1 (IKAROS family zinc finger 1)
- IL6ST (interleukin 6 cytokine family signal transducer)
- ITM2C (integral membrane protein 2C)
- JMJD6 (jumonji domain containing 6, arginine demethylase and lysine hydroxylase)
- KDELR3 (KDEL endoplasmic reticulum protein retention receptor 3)
- LIMCH1 (LIM and calponin homology domains 1)
- MAF (MAF bZIP transcription factor)
- MAP7 (microtubule associated protein 7)
- MBNL2 (muscleblind like splicing regulator 2)
- MLEC (malectin)
- MTUS1 (microtubule associated scaffold protein 1)
- NDNF (neuron derived neurotrophic factor)
- NDRG1 (N-myc downstream regulated 1)
- NEDD9 (neural precursor cell expressed, developmentally down-regulated 9)
- PAPSS2 (3'-phosphoadenosine 5'-phosphosulfate synthase 2)
- PDIA6 (protein disulfide isomerase family A member 6)
- PLPP3 (phospholipid phosphatase 3)
- PRAME (PRAME nuclear receptor transcriptional regulator)
- PSMD10 (proteasome 26S subunit, non-ATPase 10)
- RHOBTB3 (Rho related BTB domain containing 3)
- SAT1 (spermidine/spermine N1-acetyltransferase 1)
- SEL1L (SEL1L adaptor subunit of SYVN1 ubiquitin ligase)
- SEMA3B (semaphorin 3B)
- SERINC1 (serine incorporator 1)
- SERP1 (stress associated endoplasmic reticulum protein 1)
- SGK1 (serum/glucocorticoid regulated kinase 1)
- SHTN1 (shootin 1)
- SLC39A8 (solute carrier family 39 member 8)
- SRRM2 (serine/arginine repetitive matrix 2)
- ST13 (ST13 Hsp70 interacting protein)
- STOM (stomatin)
- SUV39H1 (SUV39H1 histone lysine methyltransferase)
- TESC (tescalcin)
- TRA2A (transformer 2 alpha homolog)
- TXNIP (thioredoxin interacting protein)
- UBXN4 (UBX domain protein 4)
- UGDH (UDP-glucose 6-dehydrogenase)
- WIF1 (Wnt inhibitory factor 1)
- WIPI1 (WD repeat domain, phosphoinositide interacting 1)
- ZBTB38 (zinc finger and BTB domain containing 38)
- ZFAND5 (zinc finger AN1-type containing 5)

Decreased expression (103):
ADIRF, ADO, ALCAM, ALDH1A3, APOD, AQP3, AREG, BAZ1A, BGN, BHLHE41, CBR3, CCL2, CCND2, CDC20, CDKN1C, CHRDL1, COL14A1, CRIP2, CXCL1, CXCL10, CXCL2, DBI, DCT, EMP1, EPCAM,
FABP4, FAR2, FGFR3, FRZB, FXYD5, GAL, GATA2, GCH1, GDF15, GLDC, GNAI1, GRIA2, HES1, HOXB2, ID1, ID2, IDO1, IER3, IGFBP6, IGKC, IGL, JADE2, JAG1, JUNB, KLF10,
KLK10, KLK11, KRT14, KRT17, KRT6A, LAMC2, LCN2, LGR5, LMO2, LTF, MAMLD1, MGP, MMD, MMP12, MYH11, NID1, NQO1, NR2F2, NR4A2, NRN1, OLFM4, PI3, PLAAT4, PLAT, PODXL,
POSTN, PRKAR2B, PRSS2, PRSS3, PSMA7, PUF60, RBP1, RGS4, RNF144A, SATB1, SCGB2A2, SERPINB5, SERPINE2, SFRP4, SLC35G2, SLIRP, SMAD7, SNAP25, SORD, SOX9, SPON1, SSBP1, TACSTD2, TFF3, TIPARP,
TMSB15A, YTHDF1, ZFP36L2

Gene list: BRD-A19500257_geldanamycin_SKBR3_3_h_1.11_um
